GSE143212 0 V 2 BLEOMYCIN MOUSE
Mus musculus, Enrichr library RummaGEO DrugPerturbations 2025

Study: GSE143212
Set type: genes differentially expressed after treatment with a drug or compound
Resource: https://rummageo.com/

Up-regulated or higher (57):
Slc17a7, Pnpla5, Ccl24, Ramp3, Irgc, Lama2, Il27ra, Gdf2, Lhx9, Lmod2, Ankrd23, Rhof, Heyl, Cd68, Trem1, Plcl2, Fut7, Sln, Cyb561a3, Stra6, Plscr4, Krt9, Fli1, Loxl1, Lyn,
Cybb, Slitrk5, Stmn4, Sult4a1, Ptpro, Tlr7, Cd207, Dnah11, Prtg, Fa2h, Pdlim7, Cacna1h, Ncr1, Rpl10l, Tlr2, Fyb1, Il23r, Tktl1, Cetn1, Lsp1, Cd96, Nkx2-9, Meox2, Cyp26a1, Atp6v0d2,
Cd5l, Rab3il1, Nod2, Nsg2, Il7r, Ctsd, Tnfsf8

Down-regulated or lower (12):
Arf1 Bcan Cd200 Derl3 Enpep Fads1 Impdh2 Itgb1 Oaz2 Pls3 Pmm2 Wiz
